# LJP007 A549 24H-AST1306-0.37

Organism: Homo sapiens
Source: Enrichr library LINCS L1000 Chem Pert
Set type: genes differentially expressed after treatment with a drug or compound
Resource: https://clue.io/

Up-regulated or higher (4):
CXCL14, SCUBE2, CYP1B1, CD9

Down-regulated or lower (4):
- SOX9 (SRY-box transcription factor 9)
- TNFRSF21 (TNF receptor superfamily member 21)
- RGS2 (regulator of G protein signaling 2)
- DKK1 (dickkopf Wnt signaling pathway inhibitor 1)
